# Increase Influenza-Associated Epithelial-Endothelial Barrier GSE145232 1

Organism: Homo sapiens
Source: Enrichr library RNAseq Automatic GEO Signatures Human
Set type: genes differentially expressed between conditions of a GEO RNA-seq study

Up-regulated or higher (250):
MFAP1, WDR26, SETD6, TSSK6, STOM, GUSBP9, RP11-326A19.5, IRS1, BCL11A, MAP7D3, SOX13, NUTM2A, TENT5B, ZNF33B, KLHDC1, MMP23B, LRATD1, CEBPZOS, NAT9, MIR1915HG, C3orf62, CCDC112, SCD5, JAM2, CCT8P1,
CDKN1C, RAB7A, F2R, ZSCAN25, ZKSCAN7, MACROD2, LASP1NB, NLE1, DDX17, SSBP3, PIK3R1, AC068533.7, TP53RK, CACNA2D3, ELOVL5, MMGT1, CARF, AP1G1, UBE4A, ARV1, CHI3L2, HAND2, HSD17B2, RAB36, ZNF580,
TGIF2-RAB5IF, ZNF235, DDX6, DNAJC2, GARNL3, ZKSCAN1, CAMSAP2, UBE2E2, RUSF1, SH3D19, ZC3H11A, FLRT2, OTUD4, RP11-146B14.1, TRIM35, ARPC4-TTLL3, NHLRC4, COLGALT2, SLC25A6, S100A10, MTRR, DDX28, STAG3L2, PARVB, FOXO4,
ZBTB21, DMAC2L, EFCAB14, TET3, NSUN3, AKNA, C14orf132, HMOX1, RP11-111H13.1, PIERCE1, RP11-61L23.2, FBXL7, PDE4A, F2RL3, AL049829.1, GGT5, EIF4EBP2, TSC1, RAB39B, DRC2, FTO, TRIP4, CMC1, ACCS, FTH1,
TMEM131, SPEF2, GTF2IRD2B, RAD50, CABYR, DDX19B, RP11-309L24.4, RAB5B, SMIM10L1, KMT5B, CCDC121, CCDC102B, TFDP2, ZKSCAN8, SEM1, SMIM10L2B, CCNYL1, SWAP70, CROCCP2, SEMA3B, FAM156A, FRG1BP, NFX1, PKN2, TESK2,
PTPN21, GRAMD4P3, FBXL17, ADH1B, TMEM100, FASTKD5, GEMIN7, F2RL2, TCEAL9, CDC16, INTS4P2, FAM47E, ZC3H7A, RP11-231C14.4, SYNJ1, ISL2, WIPF1, ZNF501, PHKA2, ANKRD13B, ITFG2, LRRC37B, CTD-3092A11.1, PDCD4, ZFP37,
ENTPD7, SLITRK5, SEC63, MAGED4B, HYPK, LCMT2, ZBTB34, SPMIP4, NBPF26, XRRA1, ZNF621, ESF1, EBF1, MTSS2, IP6K3, TCAF1P1, RP11-140L24.4, HIF3A, ZNF14, AC156455.2, NUAK2, ZNF804A, PAPLN, TERF1, ALCAM,
TMEM268, AS3MT, MAML1, IGF2, COL5A3, RGPD3, RAB40A, PPP6C, AL034550.1, ACO1, TMT1A, SLC25A30, LDLRAD3, RP11-108O10.8, RP11-134F2.8, ELK3, WASH2P, MON1B, PLPP3, PGRMC2, EFNB3, UFL1, HS6ST1, MIOS, MTPAP,
RXRA, BTBD7, NFE2L2, RP11-124L9.6, PAX6, B3GNT8, ZNF585A, CCDC30, ZNF519, PLPP6, BCRP2, PIPSL, NOAZFP, CH17-296N19.1, BLTP3B, FRA10AC1, SEC24B, SLC38A4, ZNF443, ZMYM6, UPK3BL1, AVPI1, PUM2, C1QTNF3-AMACR, HNRNPA0,
STAG3L4, MED28, SIK2, INSC, DNAJC28, TXNRD2, THAP8, SLC66A1LP, WHAMMP2, SLC10A7, NPIPB15, ZBTB16, WASF1, SPATA6, PPP1R12B, AHCYL1, PDCD6IP, C5orf22, FBXO10, GHR, GLI3, RP4-576H24.4, MCTP1, TRBC2, SYDE2

Down-regulated or lower (250):
AC026348.1 AC037459.4 AC098614.2 AC098831.4 AC109486.1 ACAT2 ADAP2 ADAR ADGRE5 AKR1B10 AMIGO2 ANAPC5 ANGPTL1 APOL1 APOL2 APOL6 ARRB1 ASB2 B4GAT1 BATF2 BOC BOLA3 BST2 BTN3A1 C4BPB
C4orf36 CAPS CASP4 CAVIN3 CD320 CD55 CDKN2B CEP19 CFB CGREF1 CHID1 CHRFAM7A CHST15 CIMAP1B CINP CMC2 CMPK2 CMTR1 CNP COMT CPE CRABP2 CTC-559E9.6 CYC1 CZIB
DDX60 DDX60L DENND2D DGLUCY DHX58 DNAJA1 DPP4 DPYSL3 DTX3L EHD4 EIF2AK2 ENC1 EPDR1 EPSTI1 FAM169A FANCF FBXL9P FLAD1 GALNT3 GBP1 GCH1 GLA GMPR GOLM1 GTPBP2
HBEGF HELZ2 HERC6 HES4 HLA-E HPCAL1 IFI16 IFI27 IFI35 IFI44 IFI44L IFI6 IFIH1 IFIT1 IFIT2 IFIT3 IFIT5 IFITM1 IFT22 INPP4A IRAK1 IRF2 IRF7 IRF9 ISG15
KBTBD11-OT1 KCNRG KIAA1755 KRT18 LAP3 LGALS3BP LIMS4 LRRFIP1P1 LY6E MALL MALSU1 MAPK13 MMP28 MPDU1 MRPL14 MX1 MX2 MYD88 MYO1D NFYC NLRC5 NMI NOX4 NTM OAF
OAS1 OAS2 OAS3 OGFR PAQR4 PARP10 PARP12 PARP14 PARP9 PCOLCE2 PDIA4 PHF11 PI4K2A PIK3AP1 PKP3 PLEKHA4 PLK3 PLSCR1 PMEPA1 PML PNPT1 POC5 POLDIP2 PREB PRIM2
PSMB3 PSMB8 PSMB9 PSME2 PTPRU RAB28 RBCK1 REC8 RIGI RILP RIMBP3 RNF181 RNF213 RNF31 RP1-199J3.5 RP11-244H3.4 RP11-613M10.8 RP11-726G1.1 RP11-80H5.5 RPLP0P2 SAMD9 SAMD9L SAMHD1 SCLY SCO2
SDCBP2 SELENOP SEMA6B SERTAD4 SH2D3A SHFL SHISA5 SHMT1 SIGMAR1 SIRT7 SLC15A3 SLC25A43 SLC2A8 SLFN5 SMUG1 SNX25 SP100 SP110 SP140L SPATS2L SPHK1 SPSB1 SQOR SSTR2 ST3GAL3
ST3GAL5 ST6GAL2 STAT1 STAT2 SULF1 SYTL5 TAP1 TAP2 TENT5A TGIF2 THBS4 THEMIS2 THOC5 TLR3 TM9SF1 TMC5 TMEM140 TMEM143 TMEM200C TNFAIP6 TNFRSF21 TNFSF13B TRADD TRANK1 TRAPPC4
TREX1 TRIM14 TRIM21 TRIM22 TRIM25 TRIM34 TRIM46 TRIM5 TRIM6-TRIM34 TRIM69 TYMP UBA7 UBE2L6 USP18 VAMP8 VPS33B WARS1 XAF1 ZBTB46 ZC3HAV1 ZKSCAN5 ZNF544 ZNF8-ERVK3-1 ZNFX1 ZRSR2P1

Study: GSE145232
